Organism: Rattus norvegicus
Source: Enrichr library SysMyo Muscle Gene Sets
Set type: genes differentially expressed in disease samples or models against controls
Resource: http://sys-myo.rhcloud.com/

Down-regulated or lower (81):
Plin2, Klf4, Flnc, Tagln, Bdh1, Vcan, Tln1, Serpinh1, Myl12a, Esm1, Lpl, Fabp3, Spp1, Nudt4, Atp5mc1, Col1a1, Ca3, Mapt, Cox8b, Actn2, Hsph1, Timp1, Camk2b, Hspa1a, Rrad,
Tnni1, Fhl2, Ankrd1, BCAT1NR4A3, Tfrc, Tubb4b, Id1, Nr4a1, Loxl1, Atp1b1, Hspa2, S100a10, Actc1, Pdk4, Hspb1, Slc3a2, Odc1, Slc4a3, Pdlim1, Hspa5, Sdc4, Slc8a1, Mgst3, Hspa4, Nipsnap2,
Casq2, Myl12b, Anxa5, Cryab, Dnajb5, Aqp7, Vegfa, Ppm1b, Myh2, Vtcn1, Crem, Hsp90aa1, Hspb6, Tuba4a, Smr3b, Fstl1, Acot2, Tecr, Csrp3, Emp1, Basp1, Yif1a, Dnaja4, Mpc1, Postn,
Homer2, Ppp2ca, Dynll1, Nexn, Scn1a, Col5a2

Set: MGS168 Rat hindlimb disuse atrophy v untreated PMID 12844509
Study: PMID:12844509
